# Cavernous Malformation Species Genotypes GSE123968 1

Organism: Homo sapiens
Source: Enrichr library RNAseq Automatic GEO Signatures Human
Set type: genes differentially expressed between conditions of a GEO RNA-seq study

Up-regulated or higher (250):
ABI3BP, AC006509.7, AC026348.1, ADAM12, ADAM19, ADAMTS12, ADAMTS2, ADAMTSL1, ADGRG3, AKR7L, AL049794.1, AL354822.1, AL589743.1, ALDH3B1, APOBEC3A, APOL6, ARHGAP15, B3GNT7, BCAT1, BMF, BORCS8, C1QTNF6, C2, C4B_2, C5AR1,
C6orf141, CASP14, CCDC80, CCL22, CD160, CD163, CD163L1, CD209, CD28, CD33, CD38, CD84, CD86, CD8A, CD96, CDCP1, CDKN2B, CELSR1, CENPI, CETP, CIITA, CLDN15, CLEC10A, CLEC5A, CLEC7A,
CLIC6, CLNK, COL1A1, COL1A2, COL3A1, COL6A3, COL8A1, CPVL, CPXM2, CPZ, CR1, CRISPLD1, CSF2RA, CTAGE6, CTD-2192J16.17, CTD-3105H18.14, CTSS, CXCR2, CYP4B1, CYP4F3, CYTH4, DDB2, DENND2D, DHRS9, DNASE1L3,
DOK2, DPEP2, DPT, DSG2, DUXAP9, EN1, EPN3, ESCO2, ESPL1, EXOC3L2, F2R, F2RL2, FAH, FAM117A, FAM76A, FAP, FBLN1, FCER1G, FCGR2B, FER1L4, FGD2, FHL2, FLT3LG, FNDC1, FPR3,
GATA6, GNB1L, GPNMB, GRAP2, GRAPL, GTSE1, HELLS, HK2, HLA-DOA, HMCN1, HMGA2, HSPA7, IBSP, IFITM10, IGFBP2, IGFN1, IGHV3-23, IGKV3-20, IGKV4-1, IKZF1, IL33, INHBA, INMT, IQANK1, IRF4,
ITGA11, ITGAE, ITGBL1, JAML, KB-1980E6.2, KCNJ15, KCNJ5, KCNJ5-AS1, KCNK6, KLK11, KLRK1, LAIR1, LAMC3, LAMP3, LCK, LCN15, LILRB5, LIMS1, LOXL1, LPO, LRRC15, LRRC69, LTBP2, LYZ, MAP4K1,
MARCO, MASP1, MFSD2B, MLANA, MLPH, MPEG1, MRC1, MS4A2, MS4A4A, MS4A6A, MSC, MSR1, MUC3A, MUC6, MXRA5, NBPF9, NCKAP1L, NEK2, NR1H3, NUPR1, OLA1P2, P2RY6, P2RY8, PAPPA, PCDHB7,
PCLAF, PDPN, PFN1P2, PIGB, PKNOX2, PLA2G7, PLIN3, POU2AF1, PPIAL4G, PRF1, PROCA1, PRSS53, PSORS1C1, PTAFR, PTPN7, RAB17, RAB42, RAD51, RCAN3, RDH10, RFLNB, RP11-504P24.3, RP11-574E24.3, RUNX1, S1PR2,
SAMD3, SCUBE3, SELL, SFRP4, SGO1, SIGLEC1, SIGLEC7, SLAMF7, SLAMF8, SLC13A4, SLC1A5, SLC28A2, SLC44A3-AS1, SLC5A5, SOWAHC, SPHK1, SPINK5, SPON2, STC2, STEAP4, STIL, STRA6, SULF1, TAC4, TENT5C,
TFAP2A, TFEC, TGFBI, TICRR, TLDC2, TMEM119, TMEM213, TMEM86A, TNC, TNFSF8, TPO, TRIML2, UGT1A7, UPK3BL1, URB2, VAV3, WDFY4, WNT4, YWHAQP5, ZC3H12D, ZMAT5, ZNF101, ZNF114, ZNF785, ZNF90

Down-regulated or lower (250):
ABCA2, ABCC8, ABCG2, AC005943.2, AC008074.1, AC023283.1, AC107982.4, ADAM11, ADCY1, ADGRB1, ADGRB3, AGTPBP1, AK5, AL109923.1, AMPH, ANK2, ANK3, ANKS1B, ANO4, ARFGEF3, ARHGAP21, ARHGAP32, ARPP21, ASIC1, ATL1,
ATP10A, ATP1A3, ATP2B2, ATP2B3, ATP8A1, ATP8A2, ATRNL1, BEX1, BIN1, BIVM-ERCC5, BMERB1, BRSK1, BSN, BTBD3, BTBD8, C4orf50, CABP1, CACNA1I, CACNA2D1, CACNA2D3, CALY, CAMK2A, CAMK2B, CAMKV, CAMTA1,
CAP2, CASQ2, CELF4, CELSR2, CHGA, CHRM1, CIT, CPLX2, CTNNA2, DBNDD2, DDN, DLG2, DLGAP1, DLGAP2, DLL4, DNAJC6, DNM1, DNM3, DPYSL4, DSCAM, DUSP26, EEF1A2, ELAPOR2, ENO2, ERC2,
ETNPPL, EXTL1, F8A3, FAM163B, FBXL16, FGF12, FMN2, GABBR2, GABRA4, GABRB2, GALNT9, GATD3, GNAO1, GPRASP1, GPRIN1, GRIA2, GRIK3, GRIN1, GRM3, GRM5, HAPLN2, HERC2P2, HIGD1B, HIP1R, IGFBP3,
INA, JAG2, JAKMIP3, JPH4, KCNAB1, KCNC1, KCNH3, KCNIP2, KCNQ5, KCNT1, KHDRBS2, KIF5A, KIF5C, L1CAM, LAMA3, LANCL1, LDB2, LHX2, LINGO1, LONRF2, LRRC4B, LRRC7, LRRTM3, MAGEE1, MAPK8IP1,
MATN3, MDGA2, MGAT5B, MOBP, MT3, MTCL3, MTCO1P12, MTURN, MTUS1, MTUS2, MYRIP, NACAD, NAP1L3, NBEA, NCAM2, NCDN, NCS1, NECAB1, NEFL, NEFM, NFASC, NLGN1, NMNAT2, NPM2, NPNT,
NPTX1, NRGN, NRXN1, OLFM1, OPCML, OXR1, PACSIN1, PAK3, PCDH10, PCDH19, PCDH7, PCDH9, PDXP, PEG10, PEG3, PEX5L, PHF24, PHYHIP, PLCL1, PLEKHG3, PNMA3, PPFIA2, PPP1R16B, PRDM8, PRKAR1B,
PSD, PSRC1, PTPRT, RAB6B, RAP1GAP, RAPGEF2, RASGRF1, RBFOX1, RCAN2, RERGL, RGS4, RGS7, RIMS1, RIMS3, RIMS4, RP11-106M3.2, RP5-1187M17.10, RYR2, SCN2A, SCN3A, SCN8A, SEMA3G, SEPTIN3, SEPTIN5, SERPINI1,
SEZ6L, SEZ6L2, SH3GL3, SHC3, SHISA7, SLC16A1, SLC1A2, SLC25A27, SLC38A11, SLC39A10, SLC4A10, SLC6A17, SMIM10L2A, SNAP25, SNPH, SOWAHA, SPARCL1, SPOCK1, SPTBN2, SPX, SRRM3, ST6GALNAC3, ST8SIA3, STMN1, STMN3,
STOX1, STX1A, STX1B, STXBP1, SULT4A1, SV2A, SV2B, SYN1, SYN2, SYT1, SYT4, SYT7, TAFA5, TBR1, TMEFF1, TMEM132D, TOM1L2, TPPP, TRIM2, TSPAN7, USP54, VSNL1, VSTM2A, WASF1, WSCD2

Study: GSE123968
